Organism: Homo sapiens
Source: Harmonizome dataset CM4AI KOLF21J CRISPRi Gene Perturbation Atlas
Set type: gene perturbation
Association: gene-gene perturbation associations by differential expression of gene A following perturbation of gene B
Measurement: gene expression by RNA-seq

Increased expression (176):
CBLIF AGR2 PKD2L1 USP26 OPN4 CELA3A NLRP7 IMPG1 ANGPTL3 IRAG2 TMEM176A ARHGDIB PEAK3 MAS1 NTRK1 GPT HBA2 PLIN1 UCN OR8A1 PIGZ TMPRSS11A LAX1 KLRC1 KLRC2
ELF5 NANOS3 CAMP MOGAT2 BSX ANKRD34A SSTR4 HNRNPA1L2 GDE1 PLCH2 AJM1 PAX2 SH2D7 AFM GPR151 PRSS41 RIMBP3C ZNF99 FRMD7 MYEOV SAG CEACAM8 MLN VN1R5 CES4A
DEPP1 CCDC198 GSTT4 CCDC197 CIBAR2 H2AC19 LINC02268 SPEGNB SPMIP1 FOXC2 CNTN6 LTK RAB44 PCDHA7 CLDN2 OR2AT4 SNIP1 AWAT1 PGC SLC12A3 GSC SASH3 C6 SAMD11 GDF9
ASZ1 SOAT2 OR9H1 CNGB1 SHISA8 WFDC9 BPIFB1 TAS2R50 EDN2 SLC13A1 NT5C1A LRRC46 ZMYND10 HEMGN OR10R2 PSORS1C1 SLITRK2 MCCD1 MUC15 CXorf58 DDI1 CLEC1B IZUMO1R F13B OR14J1
LYZ DLX6 DEFA5 GSTA2 CHRNA1 C8orf89 SLC22A24 GLT6D1 CD84 SNTN TEX36 ZC3H11B ST18 IL2RA KRTAP5-8 ZAP70 MYL2 ZNF648 FGF7 CLCNKA RFX6 LRRC31 GPD1 NNMT R3HDML
CRYGC IGFN1 ASCL1 KY RTN4R ZNF644 PI4K2B GTF2F2 FUT1 SLC43A2 SYN3 EIF2D ACTN2 RAD51B FOXP1 RUFY1 TAF6L INPP4A TIPARP POU2AF3 RARS2 RALGDS DNA2 DNAJC9 CAPZA1
ANGPTL6 NREP ANAPC4 OVOL3 ISOC1 PSMD2 MATR3 TAF1B HNRNPU QKI TSPAN3 PPAN FOXO4 CA4 CDKL1 UNC13B ID1 SMIM29 ARL11 TAF8 MRAS VPS25 HPS3 PGAP3 GAS1
MYL12B

Decreased expression (96):
- EBF2 (EBF transcription factor 2)
- KCTD21 (potassium channel tetramerization domain containing 21)
- IL15RA (interleukin 15 receptor subunit alpha)
- MMP28 (matrix metallopeptidase 28)
- OIT3 (oncoprotein induced transcript 3)
- CIROZ (ciliated left-right organizer protein containing ZP-N domains)
- ACE2 (angiotensin converting enzyme 2)
- GJC3 (gap junction protein gamma 3)
- PDCD1LG2 (programmed cell death 1 ligand 2)
- PNMA2 (PNMA family member 2)
- RHBG (Rh family B glycoprotein)
- SCARB2 (scavenger receptor class B member 2)
- FZD7 (frizzled class receptor 7)
- OXCT2 (3-oxoacid CoA-transferase 2)
- FAM133A (family with sequence similarity 133 member A)
- BBS5 (Bardet-Biedl syndrome 5)
- CFAP157 (cilia and flagella associated protein 157)
- ZBED1 (zinc finger BED-type containing 1)
- PROZ (protein Z, vitamin K dependent plasma glycoprotein)
- TAF9B (TATA-box binding protein associated factor 9b)
- SLC22A6 (solute carrier family 22 member 6)
- PITX3 (paired like homeodomain 3)
- AREG (amphiregulin)
- KCNK15 (potassium two pore domain channel subfamily K member 15)
- TCEAL7 (transcription elongation factor A like 7)
- FPR2 (formyl peptide receptor 2)
- BIRC2 (baculoviral IAP repeat containing 2)
- TPBGL (trophoblast glycoprotein like)
- GGT5 (gamma-glutamyltransferase 5)
- C10orf67 (chromosome 10 open reading frame 67)
- IL5RA (interleukin 5 receptor subunit alpha)
- ARHGAP36 (Rho GTPase activating protein 36)
- ZNF189 (zinc finger protein 189)
- F7 (coagulation factor VII)
- NLRP14 (NLR family pyrin domain containing 14)
- TRAF3IP3 (TRAF3 interacting protein 3)
- IFITM10 (interferon induced transmembrane protein 10)
- GBA3 (glucosylceramidase beta 3 (gene/pseudogene))
- AMIGO1 (adhesion molecule with Ig like domain 1)
- ALOXE3 (arachidonate epidermal lipoxygenase 3)
- UBXN10 (UBX domain protein 10)
- PCDHGB4 (protocadherin gamma subfamily B, 4)
- EFCC1 (EF-hand and coiled-coil domain containing 1)
- ERVV-2 (endogenous retrovirus group V member 2, envelope)
- U2AF1L4 (U2 small nuclear RNA auxiliary factor 1 like 4)
- LRRC24 (leucine rich repeat containing 24)
- BIN2 (bridging integrator 2)
- BPHL (biphenyl hydrolase like)
- RASD1 (ras related dexamethasone induced 1)
- SLC23A1 (solute carrier family 23 member 1)
- LRRC61 (leucine rich repeat containing 61)
- MKNK1 (MAPK interacting serine/threonine kinase 1)
- NTPCR (nucleoside-triphosphatase, cancer-related)
- AHSG (alpha 2-HS glycoprotein)
- LYNX1 (Ly6/neurotoxin 1)
- PLAAT5 (phospholipase A and acyltransferase 5)
- IQCK (IQ motif containing K)
- OTUD3 (OTU deubiquitinase 3)
- DLAT (dihydrolipoamide S-acetyltransferase)
- MTX1 (metaxin 1)
- ALKAL1 (ALK and LTK ligand 1)
- AMBP (alpha-1-microglobulin/bikunin precursor)
- SOSTDC1 (sclerostin domain containing 1)
- SOWAHD (sosondowah ankyrin repeat domain family member D)
- SLC12A6 (solute carrier family 12 member 6)
- TNFRSF10D (TNF receptor superfamily member 10d)
- SFMBT2 (Scm like with four mbt domains 2)
- GPRC5B (G protein-coupled receptor class C group 5 member B)
- PYROXD2 (pyridine nucleotide-disulphide oxidoreductase domain 2)
- FXN (frataxin)
- GKAP1 (G kinase anchoring protein 1)
- NIPSNAP3B (nipsnap homolog 3B)
- SLK (STE20 like kinase)
- KIF4A (kinesin family member 4A)
- VRK3 (VRK serine/threonine kinase 3)
- LRP4 (LDL receptor related protein 4)
- HSD17B8 (hydroxysteroid 17-beta dehydrogenase 8)
- ACAD10 (acyl-CoA dehydrogenase family member 10)
- ZC3H12B (zinc finger CCCH-type containing 12B)
- ZNF852 (zinc finger protein 852)
- NOD1 (nucleotide binding oligomerization domain containing 1)
- STARD13 (StAR related lipid transfer domain containing 13)
- MYOT (myotilin)
- PANX2 (pannexin 2)
- DDX52 (DExD-box helicase 52)
- POR (cytochrome p450 oxidoreductase)
- NES (nestin)
- ZFP42 (ZFP42 zinc finger protein)
- GLRX2 (glutaredoxin 2)
- PTP4A3 (protein tyrosine phosphatase 4A3)
- CER1 (cerberus 1, DAN family BMP antagonist)
- ZNF860 (zinc finger protein 860)
- SPAG6 (sperm associated antigen 6)
- SESN1 (sestrin 1)
- CSTF2 (cleavage stimulation factor subunit 2)
- LHFPL1 (LHFPL tetraspan subfamily member 1)

Gene list: ESR1
estrogen receptor 1. This gene encodes an estrogen receptor, a ligand-activated transcription factor composed of several domains important for hormone binding, DNA binding, and activation of transcription. The protein localizes to the nucleus where it may form a homodimer or a heterodimer with estrogen receptor 2. Estrogen and its receptors are essential for sexual development and reproductive function, but also play a role in other tissues such as bone. Estrogen receptors are also involved in pathological processes including breast cancer, endometrial cancer, and osteoporosis. Alternative promoter usage and alternative splicing result in dozens of transcript variants, but the full-length nature of many of these variants has not been determined. [provided by RefSeq, Mar 2014] (NCBI Entrez Gene Database, 2099)
